Organism: Homo sapiens
Source: Harmonizome dataset LINCS L1000 CMAP Signatures of Differentially Expressed Genes for Small Molecules
Set type: small molecule perturbation
Association: gene-small molecule associations by differential expression of gene following small molecule perturbation
Measurement: gene expression by L1000 assay

Increased expression (38):
OBSL1, SLC30A1, SERPINE2, TSKU, AKR1C2, TMEM176B, BBOX1, ABCC3, VEGFA, DDIT4, 1060P11.3, ASNS, ASS1, EGLN3, UCHL1, CHST2, MEIS1, DLX2, HPGD, SLC7A11, FAR2, PSAT1, TSPAN7, TXNRD1, ABHD4,
HEY1, AKR1C1, TIPARP, STC2, MTMR11, EIF5, TCTA, FZD7, HILPDA, CDKN2A, HMOX1, AKR1C3, RPS6KA2

Decreased expression (21):
ADGRG6, ATP6V0E1, CA2, FGF13, H2AZ2, IFI6, LCN2, LTB, PLEKHB2, PRSS23, PXDN, RBM47, RPL37A, SFRP1, SHCBP1, SPINK1, TACC3, TF, TFF1, UBR7, WSB2

Gene set: BRD-K16664969_-666_MCF7_24.0_h_10.0_um
